# ZNF577

Organism: Homo sapiens
Source: Harmonizome dataset CM4AI KOLF21J CRISPRi Gene Perturbation Atlas
Set type: gene perturbation
Association: gene-gene perturbation associations by differential expression of gene A following perturbation of gene B
Measurement: gene expression by RNA-seq

zinc finger protein 577.  (NCBI Entrez Gene Database, 84765)

Increased expression (209):
GJA3, GPR83, ASMT, RHAG, C15orf62, PPP1R14D, TRPC5OS, NRIP2, GDF6, PLEK2, TM4SF1, CD53, ANKRD62, GRIN1, CHADL, C9orf43, TMEM255A, REG1A, CFAP107, KCNA2, CHRNB4, KIAA1755, EGR2, ARSH, HES5,
EPPIN, DNAH2, CCL3L3, MUC6, SCGB3A1, SCG2, SCGN, CDH6, FAM161B, CCDC89, LRRD1, FFAR4, PAX4, ARHGAP36, RLN3, PSCA, RGPD3, RNF133, ABCG5, CA1, CHRNB3, OR52E8, MAS1, PLXNB3, ITIH3,
ABCA6, GUCY2D, NEU4, ABCC3, OR5P3, SRPK3, CEACAM5, PDC, VN1R1, SCEL, PLG, PNMA8B, RAB6D, TBXT, ARMH2, GSG1L2, CIMAP1B, TMDD1, NHERF4, AGA-DT, ADAMTSL4-AS2, THSD8, FCMR, GCSAM, C11orf21,
SRPX2, NKX3-2, OR5H6, ERVFRD-1, SAXO3, CCR6, CBLN3, CXCL16, ZIC4, SLC12A3, EXOC3L1, SBSN, BARX2, PLB1, VCX3B, TINAG, ARL14EPL, SPMIP10, DHRS9, TMEFF1, RPA4, TPPP3, SIGLEC15, LRRC32, B4GALNT2,
OR2T11, SMYD1, SCGB1A1, FAM209A, ECM1, PRR15L, TECRL, CROCC2, POTEI, MMP3, RBM24, LRRC46, PCDHGA4, LMOD2, CGB7, MAB21L3, TAT, CDH19, WFDC6, KAZALD1, RNASE10, GLOD5, KCNA6, KLK11, CATIP,
ZNF703, CYP4F8, CLIC3, NPAS4, VAV1, KCNJ15, CASQ2, ADAM18, TGM4, ZPLD1, PPP1R3G, MMEL1, VMO1, NKPD1, FOXG1, AOC1, ZNF648, NLRP6, CD22, LRRC24, WFDC11, RNF148, SERPINB3, GPR150, DLX3,
WFDC10A, CD8A, CTSS, LHX2, SNTN, GSC2, GRAPL, EFCC1, CCDC166, CASS4, PNCK, BHLHE41, ZNF597, FBXW2, NDUFB1, HARS1, THOC1, ADRM1, DBN1, GTF2H1, ATP6V0A4, CUBN, STAB1, THRSP, STRADB,
ALKBH3, KNOP1, WDR45B, SLCO1C1, SLC39A7, DMRT1, GUCY1A1, THOC3, CCDC86, GAPVD1, SMIM19, LRRC63, CYP2F1, SLC28A1, LOC122539214, SLC5A11, SPMIP11, MYH7B, SORCS2, TEAD2, STBD1, FUBP3, STXBP4, SIRT7, ZNF232,
CPEB3, TIMM29, SVIP, MTAP, FOXD3, COQ4, HAUS1, DOT1L, C2CD2

Decreased expression (101):
PTPRB, RASGRP3, ELF4, CCDC121, GPRASP3, PNMA6F, RHCE, WDR87, GH2, ACKR2, CANX, MINAR2, FOXN4, DLL4, NR1I3, ZNF436, ZEB2, DOK7, MANSC4, SYCE2, SLC2A7, NUDT18, ATP5MGL, C17orf113, LOC122526780,
TPI1, HLA-G, CYS1, BTNL8, KCNA3, LY96, KLK15, UPK1B, UBXN10, CBX3, TOMM34, WDHD1, AGO3, DHRS12, HAP1, FANCD2OS, ACTL6B, NFKB1, WTAP, PNPT1, VPS52, HLA-DPB1, SMARCA2, ZNF512B, ODAD2,
RNF4, ANKRD13A, OR56A1, MYBPC1, USP8, TCEANC2, EIF2B5, ASCC2, INTS5, GPHRB, EID3, SATB1, C8orf76, IL4I1, CACNG2, BAZ1B, WSB2, PGLYRP1, OR2F1, ADAMTSL2, BHMT, CTF1, SPDYE12, MINPP1, CSF2RA,
TBXAS1, CP, LRRC8A, RNF44, SNW1, ZNF8, PREX1, H4C9, MKX, MORF4L2, CENPT, ZNF526, PLPPR2, ENPP1, SERP1, PINK1, MRPL11, ZNF236, RAPH1, FOXH1, PCDHA4, GLRX2, TMED10, SGCZ, CDH11,
DDX55
